Organism: Rattus norvegicus
Source: Enrichr library SysMyo Muscle Gene Sets
Set type: genes differentially expressed in disease samples or models against controls
Resource: http://sys-myo.rhcloud.com/

Down-regulated or lower (56):
- Acot1 (acyl-CoA thioesterase 1)
- Adh1c (alcohol dehydrogenase 1C (class I), gamma polypeptide)
- Alcam (activated leukocyte cell adhesion molecule)
- Ccnd2 (cyclin D2)
- Cd24 (CD24 molecule)
- Cdk1 (cyclin-dependent kinase 1)
- Cdo1 (cysteine dioxygenase type 1)
- Col12a1 (collagen type XII alpha 1 chain)
- Cp (ceruloplasmin)
- Cx3cl1 (C-X3-C motif chemokine ligand 1)
- Egr1 (early growth response 1)
- Enpp3 (ectonucleotide pyrophosphatase/phosphodiesterase 3)
- Epcam (epithelial cell adhesion molecule)
- F1M710EZR
- Fmo1 (flavin containing dimethylaniline monoxygenase 1)
- Gata6 (GATA binding protein 6)
- Gatm (glycine amidinotransferase)
- Gdf10 (growth differentiation factor 10)
- Gpc3 (glypican 3)
- Hnrnpa1 (heterogeneous nuclear ribonucleoprotein A1)
- Igfbp3 (insulin-like growth factor binding protein 3)
- Il33 (interleukin 33)
- Krt19 (keratin 19)
- Lcn2 (lipocalin 2)
- Lgals7 (galectin 7)
- Lrp2 (LDL receptor related protein 2)
- Map3k1 (mitogen-activated protein kinase kinase kinase 1)
- Marcks (myristoylated alanine rich protein kinase C substrate)
- Mcm6 (minichromosome maintenance complex component 6)
- Mgst1 (microsomal glutathione S-transferase 1)
- Mia (MIA SH3 domain containing)
- Mllt3 (MLLT3, super elongation complex subunit)
- Nap1l1 (nucleosome assembly protein 1-like 1)
- Ndn (necdin, MAGE family member)
- Nedd4 (NEDD4 E3 ubiquitin protein ligase)
- Npm1 (nucleophosmin 1)
- Nr2f1 (nuclear receptor subfamily 2, group F, member 1)
- Plpp2 (phospholipid phosphatase 2)
- Prim1 (DNA primase subunit 1)
- Prss35 (serine protease 35)
- Psat1 (phosphoserine aminotransferase 1)
- Ptn (pleiotrophin)
- Ptprf (protein tyrosine phosphatase, receptor type, F)
- Rbm39 (RNA binding motif protein 39)
- Rbp1 (retinol binding protein 1)
- Rfc4 (replication factor C subunit 4)
- Hmgb2-ps6 (high mobility group box 2, pseudogene 6)
- Hmgb2l1 (high mobility group box 2-like 1)
- Rrad (RRAD, Ras related glycolysis inhibitor and calcium channel regulator)
- Tkt (transketolase)
- Tmpo (thymopoietin)
- Top2a (DNA topoisomerase II alpha)
- Tpm1 (tropomyosin 1)
- Tspan8 (tetraspanin 8)
- Tubb2b (tubulin, beta 2B class IIb)
- Vcan (versican)

Set: MGS11 Rat extraocular age14d v birth PMID 15138310
Study: PMID:15138310
